Gene list: CRCGN015_MCF10A.TP53.M_24H:C15
Species: Homo sapiens
Database: Harmonizome dataset Carcinogenome Chemical Perturbation Carcinogenicity Signatures
Description: oxyquinoline 11.27 um perturbation at 24 h in MCF10A.TP53.M (Carcinogenome)
Set type: small molecule perturbation
Association: gene-small molecule perturbation associations by differential expression of gene following small molecule perturbation
Measurement: gene expression by L1000 assay

Increased expression (18):
- AGR2 (anterior gradient 2, protein disulphide isomerase family member)
- KLHL9 (kelch like family member 9)
- TSEN2 (tRNA splicing endonuclease subunit 2)
- ACAA1 (acetyl-CoA acyltransferase 1)
- HLA-DRA (major histocompatibility complex, class II, DR alpha)
- BAMBI (BMP and activin membrane bound inhibitor)
- CNRIP1 (cannabinoid receptor interacting protein 1)
- TLCD3A (TLC domain containing 3A)
- PMAIP1 (phorbol-12-myristate-13-acetate-induced protein 1)
- PEX11B (peroxisomal biogenesis factor 11 beta)
- GSTZ1 (glutathione S-transferase zeta 1)
- EVL (Enah/Vasp-like)
- TCFL5 (transcription factor like 5)
- METTL18 (methyltransferase 18, RPL3 N3(tau)-histidine)
- CETN3 (centrin 3)
- TEFM (transcription elongation factor, mitochondrial)
- OLFML2B (olfactomedin like 2B)
- MTHFD1 (methylenetetrahydrofolate dehydrogenase, cyclohydrolase and formyltetrahydrofolate synthetase 1)

Decreased expression (15):
YME1L1, TCTA, PGAM4, HMG20B, VDAC1, SLC11A2, GRWD1, POU2F1, KCNK1, AMOTL2, FHL5, ATP11B, COXFA4L2, PIH1D1, GSTT1
